Organism: Homo sapiens
Source: Harmonizome dataset Tahoe Therapeutics Tahoe 100M Perturbation Atlas
Set type: drug perturbation
Association: gene-drug perturbation associations by differential expression of gene following drug perturbation
Measurement: gene expression by RNA-seq

Increased expression (100):
AKAP12 ERRFI1 NPM1 WWTR1 FNDC3B ITGA2 NAP1L1 ASPH BIRC2 ZNF292 MT2A PLOD2 PITPNC1 RPS12 HNRNPA2B1 PRELID2 SPATS2L RPS2 KTN1 SNX14 PNISR SMAD3 KCNMA1 HSP90AA1 SET
TRIO RPLP1 ANXA2 HSP90AB1 NFE2L2 ARRDC3 OGA AP2B1 JMJD1C MATR3 STAT1 HSPD1 LUC7L3 DNAJC5 UACA BIRC3 TM4SF1 RPL4 SMYD3 SQSTM1 HNRNPU IMMP2L TBC1D8 TXNRD1 SLC4A7
RPLP2 SYNCRIP CDK19 CSNK1A1 RPS17 PDE3B LRRFIP1 IPO7 EIF3A AHNAK ENO1 SERINC1 ZFP36 ELF2 RPS8 IL13RA1 DGKD YAP1 RPL37A RPL12 NIPBL YWHAZ MYBL1 ANKRD11 GCNT2
RPS3 NFIA GPRC5A NAMPT DHX32 RPL26 MYOF RNF145 PTP4A2 AFAP1 GRK5 TOP2A MED13L IRAK2 NUCKS1 DSCAM ATXN1 NFAT5 PUM2 DNMBP YWHAQ EFNA5 MAP3K2 WWOX CD44

Decreased expression (100):
HSP90B1 FBL HSPA5 GAPDH HSPG2 ZCCHC7 PABPC1 P4HB SCD EGR1 EGFR CTSD SLC35F3 UAP1 VIM AKT2 PHLDA1 MAP1B THSD4 VCL PSMC4 SERPINE1 EEF2 CALR EEPD1
UBAP2 HMGA1 CANX WASF2 RASAL2 L1CAM INTS6 EXT1 RPS16 LOC112694756 ERO1A SUPT5H PPP3CA ATG7 UBC VEGFA TAPBP GNB1 SRRM2 TANC2 SND1 COPA ARF4 PFN1 NUP98
MYO1E HM13 PTPN14 RAB7A TMSB10 MTHFD1L HDLBP FTL BRD2 MYADM EHBP1 TPM1 BIRC6 ASNS FLNA FBXO17 PDIA3 DST ACTG1 ADM CALU GOLGA3 HLA-B ABL2 GARS1
RSU1 SAMD4B UBASH3B IARS1 MAP4 CBL JUN MAP1LC3B MON2 LDHA SLC39A11 UPP1 MAGT1 SEC23IP VDAC1 PTPRF COPB2 RBMX ENO2 SLCO4A1 SLC7A11 WDR27 ZFAND3 ARHGEF28 MSRB3

Gene set: Fostamatinib (disodium hexahydrate)_PANC-1
Fostamatinib (disodium hexahydrate) perturbation in PANC-1 cell line (Tahoe Therapeutics)
